Dimethylfraxetin
Homo sapiens, Harmonizome dataset DeepCoverMOA Drug Mechanisms of Action

Link: https://pubchem.ncbi.nlm.nih.gov/compound/3083928
Set type: drug perturbation
Association: gene-small molecule associations by differential expression of gene following small molecule perturbation
Measurement: protein expression by mass spectrometry

High expression (100):
MYH4 FGG VRK1 FYN CCDC14 CTNND2 KIAA1210 ATP8B3 CCDC170 KLHL25 MALSU1 IKZF5 ZNF77 B3GNT2 DGKD MGA ODC1 HSPBP1 ZNF121 TCEA2 TENT2 GON7 MAF1 TAF1A TLE1
PECR ZNF12 RAD51 MBOAT2 NTAQ1 RPS27A PITPNC1 SLC35F2 SMAD9 MEX3A NPHP1 NEK2 TCF19 ZBTB9 RPE CCNF DERPC SP100 STX6 PDE7A ZFHX3 ENOX1 ZNF761 UBXN2A SLC39A3
NEDD4 H1-4 USP48 C9orf72 IFITM3 ZNF142 DUOX1 ZWILCH CLOCK PKM TULP3 RHOBTB3 TAF2 RFX7 ALDH3B1 SLC1A3 TAF10 SNRPF MYBL1 SAV1 XTBD1 B3GALNT2 CACNA2D2 SUSD2 FBXO5
CASP2 MRPS24 TUBGCP5 CCDC9B RASGRP2 RBBP8 PROSER3 PRIM2 SPOP DDHD2 F3 GRTP1 CTNNAL1 POLR1F ZNHIT6 DNAH14 LRR1 PRR3 ORC3 CENPM ECT2 IFRD2 ODAD2 HNRNPR POLR2J

Low expression (100):
- SLC6A17 (solute carrier family 6 member 17)
- ZNF616 (zinc finger protein 616)
- EIF3C (eukaryotic translation initiation factor 3 subunit C)
- CALD1 (caldesmon 1)
- FTL (ferritin light chain)
- BCL6 (BCL6 transcription repressor)
- ZNF624 (zinc finger protein 624)
- ADCK5 (aarF domain containing kinase 5)
- ZNF414 (zinc finger protein 414)
- ZNF236 (zinc finger protein 236)
- NRBP2 (nuclear receptor binding protein 2)
- COL2A1 (collagen type II alpha 1 chain)
- TRIM62 (tripartite motif containing 62)
- NGFR (nerve growth factor receptor)
- BTN2A1 (butyrophilin subfamily 2 member A1)
- PFDN1 (prefoldin subunit 1)
- DPYSL2 (dihydropyrimidinase like 2)
- SERINC5 (serine incorporator 5)
- BBS9 (Bardet-Biedl syndrome 9)
- APOBEC3G (apolipoprotein B mRNA editing enzyme catalytic subunit 3G)
- PGPEP1 (pyroglutamyl-peptidase I)
- ZNF697 (zinc finger protein 697)
- VWA5B2 (von Willebrand factor A domain containing 5B2)
- HBA1 (hemoglobin subunit alpha 1)
- ZNF526 (zinc finger protein 526)
- DBNL (drebrin like)
- MDP1 (magnesium dependent phosphatase 1)
- TGFB1I1 (transforming growth factor beta 1 induced transcript 1)
- LYPD3 (LY6/PLAUR domain containing 3)
- MYZAP (myocardial zonula adherens protein)
- NFXL1 (nuclear transcription factor, X-box binding like 1)
- SPNS1 (SPNS lysolipid transporter 1, lysophospholipid)
- NEK4 (NIMA related kinase 4)
- ZBTB3 (zinc finger and BTB domain containing 3)
- ADPRH (ADP-ribosylarginine hydrolase)
- RUSC2 (RUN and SH3 domain containing 2)
- SYNPO (synaptopodin)
- MISP3 (MISP family member 3)
- KANK3 (KN motif and ankyrin repeat domains 3)
- ALPK1 (alpha kinase 1)
- NAA80 (N-alpha-acetyltransferase 80, NatH catalytic subunit)
- TNFRSF6B (TNF receptor superfamily member 6b)
- TFDP2 (transcription factor Dp-2)
- PPP1R3D (protein phosphatase 1 regulatory subunit 3D)
- ZRSR2 (zinc finger CCCH-type, RNA binding motif and serine/arginine rich 2)
- KCNN4 (potassium calcium-activated channel subfamily N member 4)
- MSRB2 (methionine sulfoxide reductase B2)
- GDF15 (growth differentiation factor 15)
- TMSB10 (thymosin beta 10)
- TMOD2 (tropomodulin 2)
- MYBPC1 (myosin binding protein C1)
- ADAMTS14 (ADAM metallopeptidase with thrombospondin type 1 motif 14)
- FZR1 (fizzy and cell division cycle 20 related 1)
- ADIRF (adipogenesis regulatory factor)
- TNKS2 (tankyrase 2)
- ZYX (zyxin)
- KMT2B (lysine methyltransferase 2B)
- CCDC85B (coiled-coil domain containing 85B)
- OASL (2'-5'-oligoadenylate synthetase like)
- CALU (calumenin)
- TMEM184A (transmembrane protein 184A)
- TIMP3 (TIMP metallopeptidase inhibitor 3)
- WSB1 (WD repeat and SOCS box containing 1)
- PXN (paxillin)
- PPP1R15B (protein phosphatase 1 regulatory subunit 15B)
- CDKN1A (cyclin dependent kinase inhibitor 1A)
- CNNM1 (cyclin and CBS domain divalent metal cation transport mediator 1)
- BCO2 (beta-carotene oxygenase 2)
- APOE (apolipoprotein E)
- ZNF227 (zinc finger protein 227)
- STMN2 (stathmin 2)
- KLHDC3 (kelch domain containing 3)
- ZNRF2 (zinc and ring finger 2)
- PLEK (pleckstrin)
- TPM1 (tropomyosin 1)
- PSAP (prosaposin)
- BAHCC1 (BAH domain and coiled-coil containing 1)
- STMN1 (stathmin 1)
- HSH2D (hematopoietic SH2 domain containing)
- DDAH2 (DDAH family member 2, ADMA-independent)
- STING1 (stimulator of interferon response cGAMP interactor 1)
- HMOX1 (heme oxygenase 1)
- TIMM10 (translocase of inner mitochondrial membrane 10)
- KLC3 (kinesin light chain 3)
- FAM241B (family with sequence similarity 241 member B)
- PITX1 (paired like homeodomain 1)
- GOLGA4 (golgin A4)
- PIP4P1 (phosphatidylinositol-4,5-bisphosphate 4-phosphatase 1)
- TSC22D4 (TSC22 domain family member 4)
- MBP (myelin basic protein)
- SS18 (SS18 subunit of BAF chromatin remodeling complex)
- LRFN3 (leucine rich repeat and fibronectin type III domain containing 3)
- MTFR1L (mitochondrial fission regulator 1 like)
- SIRT6 (sirtuin 6)
- ENY2 (ENY2 transcription and export complex 2 subunit)
- GLA (galactosidase alpha)
- AAMDC (adipogenesis associated Mth938 domain containing)
- COL11A1 (collagen type XI alpha 1 chain)
- KPTN (kaptin, actin binding protein)
- CDC42SE2 (CDC42 small effector 2)
